Perturbed factor: SP1 (DataSet_03_249)
Organism: Homo sapiens
Source: KnockTF
Method: differential expression after knockdown or knockout of a transcription factor or cofactor; direction is not given

Most changed genes, in the source's order (500):
CSTA, FOLR1, PSG4, DKK1, PDK4, F8, EPS8, SH3BGRL, GPNMB, LGSN, FCMR, LSR, PSG7, SLC16A6, CGA, ANO2, GBP3, TNFRSF10D, DNER, IFIT2, PCYOX1L, PSG1, H4C8, NAT1, KLRC3,
PLA2G4A, SLC2A3, TCEAL8, PCDH17, ATP8B4, MME, MCF2, GPRC5A, ARNT2, SVBP, FOSL1, SRGN, CLDN1, COL4A5, PLEKHG1, ANKRD29, NECTIN3, PAG1, PCSK1, MYLK3, ALPK2, CASP1, SAMD9, ADAMTS5, PEG10,
CCL5, NEU1, MGLL, C11orf86, XAGE2, FNIP2, SMAGP, RAB20, MYO5B, ARHGEF9, LAMA1, ARMCX6, ZG16B, FGF21, C1QTNF2, PBK, HINT3, ARMCX3, GNG11, INHBE, C1GALT1C1, OAS1, EBF1, OTUD6B, IFI16,
CCNG2, DISP2, PDE2A, C5AR1, MMGT1, HOOK1, MOSPD1, CEBPD, MORC4, PSRC1, SLC16A4, AGPAT1, DDX5, DNMT3B, HCP5, TPPP, NT5E, SNAPC3, TMEM185A, ITGA1, WBP2, GGH, PSIP1, SH3PXD2A, DENND2C,
ZMAT3, SPINK13, RGS7, ZNF302, RPE, GRTP1, TMEM61, AMMECR1, TGFBI, KBTBD8, TRIM22, FBN1, GRHL1, SMPD1, TCEAL1, ARHGAP18, PMS2P2, DLG2, MCTP2, MICAL2, MMP12, PCNX2, KRT16, HHAT, HMGN5,
SP1, TBC1D4, ARMCX5, NIPSNAP3A, ELAPOR1, PLSCR4, ZNF311, CUTC, LAMP2, FUT8, CHPF2, ELAVL2, MPP1, HSPB8, NUP62CL, GPR160, HLA-DMA, SACK1B, LOC154761, HPSE2, LBR, ADGRG2, CABLES2, DUSP4, SLC22A15,
DOCK11, ABL2, KRT8, ANKRD36B, PROS1, MECP2, GSTO2, OSTF1, CDH5, CCT6B, DDX60, RGS10, ARL4D, TEX14, SH3BGRL3, EFHD1, RBKS, FNDC3A, PSG9, BNC2, SPINK6, SYNC, WDR54, GLMP, ZNF75D,
PTPRH, PPIP5K2, IL6R, LMO1, ADRB2, ACSL3, BMPR1B, CYP1A1, EID3, TFRC, INSIG1, WSB2, L1CAM, XK, CHM, EOLA1, TBC1D8B, IL20RB, SDC4, RABGEF1, CBR3, GFPT2, MPP7, CDKN1A, PDE7B,
SLFN12, RRM2B, GBA1LP, HOXA5, TRMT11, IFIT3, TPBG, ITGB8, WASHC3, GNAL, EOLA2, UXS1, ZNF273, SKA3, PIBF1, RAB5B, ZNF326, TMT1A, ANTXR1, SPINK1, DSC2, LHX2, HDC, CRYAB, ZNF571,
SAGE1, TIMP4, ZIC2, ABHD14B, PRKCE, SVIP, CYP11A1, FAM43A, USH1C, TMEM65, MYT1L, ENO3, ZNFX1, NPM3, NR4A2, TMEM117, ZBTB33, IPO5, CPA4, FICD, LYPD3, LOX, ATG4A, FCRLB, CYB5D2,
ARFGEF3, CTNNB1, CDC42BPB, TMEM45A, TAF5, TTLL7, ZNF404, GNE, ANKMY2, TTLL1, C1orf56, ZNRD2, NBR2, ANLN, CALCB, SAMD13, DBP, ABCC4, NSDHL, CCNE2, GADD45B, SH3YL1, RNF115, FAM50A, BLM,
SLC9A6, CBFB, ZNF138, PRRG4, FBXO16, ZC3HAV1, WWP1, C1S, DNASE1L1, COL25A1, NLGN4X, PSORS1C1, ISG15, TCEAL4, AURKA, CITED2, DNAJC12, SRSF7, FUNDC2, C12orf75, FAM3A, RAP2C, SREK1, WDSUB1, ISG20,
VIT, AHNAK2, TTC14, PIP5K1C, ATP7A, C19orf12, FGGY, ERLIN2, LDOC1, PSG6, H1-0, CLIP4, CDCA7, SNX16, SECTM1, STK38L, EPB41L4A, COL3A1, NDRG1, PLK1, KIF20A, GAS5, PGD, ELOVL5, DNAJC19,
HSPB1, PLCXD2, TMEM128, NXT2, ZNF738, TBC1D9, TMEM187, CASP6, ZNF468, FRK, SASH1, MBNL2, PDCD2L, TKT, ACADM, ZBTB7A, NHLRC3, LGALS3BP, ZFP82, THAP2, ABHD5, THSD4, MAFF, MCC, ZNF823,
CXCR4, ZNF565, WIPI1, GDAP1, PLEKHM1, B3GNT5, SLC10A3, VEPH1, ACSL4, TRIM16, SDSL, TMTC4, PPP1R10, IFIT1, FST, TRAF1, KIF15, CERK, KITLG, ID1, RSRC2, HIRA, INSC, WDR43, CFB,
MTF1, CLPB, FMR1, ABCA5, ZNF559, ZNF791, SPCS3, CENPA, ID2, RASSF5, MND1, STEEP1, COL15A1, ZNF271P, RBBP5, BOLA3, ARB2A, PIGZ, MAFB, FAM111A, G6PD, CCL20, LYSMD1, SERPINE2, RPS6KC1,
GDI1, ADD3, RASGEF1A, PPP3CB, GFM1, EGFLAM, HES7, ZNF583, SUMF2, KIF26A, ST20-AS1, BACH1, SAP30, NNT, CTSC, NETO2, IMMP2L, LOC374443, ELOVL7, EVL, CKAP4, TRIML2, BNIP1, HYCC2, TRMT2B,
HNRNPA0, ABCB1, COL9A3, ADM, ATRX, CRIP2, TMLHE, PCCA, NKAP, ATG2A, LYRM1, RBMX2, EBPL, HBS1L, HSDL2, IFI6, S100A2, IDS, PABIR2, WASF1, TNFAIP2, CPLX1, THOC7, SKA2, ZNF595,
C9orf43, TBPL1, INHBB, CDKN2B, TNFRSF21, MAPKAP1, EMP1, ANKRD37, JAZF1, CARMIL1, TMEM219, HYAL3, ZNF569, ZNF320, SH3BP5, NAA10, OGDH, SPSB2, NEK2, LOC648987, C19orf25, SMPDL3B, OSBP2, MAGT1, EIF4EBP2,
COX19, DNAI4, PBX3, NR2F1, PIF1, RUVBL2, ZNF430, CETN2, TSPAN6, ANXA6, DMAP1, SP140L, JOSD1, SLC25A23, DEPDC1B, REEP1, ZNF383, MFSD1, UBE2A, DHPS, ACTL8, GRINA, APPBP2, SLC29A1, TGFBR3
